# LJP008 HCC515 24H-CGP-60474-0.04

Organism: Homo sapiens
Source: Enrichr library LINCS L1000 Chem Pert
Set type: genes differentially expressed after treatment with a drug or compound
Resource: https://clue.io/

Up-regulated or higher (150):
- WT1 (WT1 transcription factor)
- PLIN2 (perilipin 2)
- GPX3 (glutathione peroxidase 3)
- DUSP10 (dual specificity phosphatase 10)
- FOXJ3 (forkhead box J3)
- HDAC9 (histone deacetylase 9)
- GNAL (G protein subunit alpha L)
- PRKCB (protein kinase C beta)
- XIST (X inactive specific transcript)
- ADIRF (adipogenesis regulatory factor)
- ZNF267 (zinc finger protein 267)
- CLGN (calmegin)
- BHLHE41 (basic helix-loop-helix family member e41)
- MAP2K3 (mitogen-activated protein kinase kinase 3)
- EMP3 (epithelial membrane protein 3 (MAM blood group))
- GHR (growth hormone receptor)
- IL2RB (interleukin 2 receptor subunit beta)
- PCBP2 (poly(rC) binding protein 2)
- SDC3 (syndecan 3)
- H2BC9 (H2B clustered histone 9)
- ESR1 (estrogen receptor 1)
- ANPEP (alanyl aminopeptidase, membrane)
- CYP1B1 (cytochrome P450 family 1 subfamily B member 1)
- MAFB (MAF bZIP transcription factor B)
- TSPAN7 (tetraspanin 7)
- MMP3 (matrix metallopeptidase 3)
- ZBTB35 (zinc finger and BTB domain containing 35)
- TMEM176B (transmembrane protein 176B)
- CXCL10 (C-X-C motif chemokine ligand 10)
- TPP1 (tripeptidyl peptidase 1)
- SAMD4A (sterile alpha motif domain containing 4A)
- RUNX3 (RUNX family transcription factor 3)
- BHMT2 (betaine--homocysteine S-methyltransferase 2)
- HHEX (hematopoietically expressed homeobox)
- H2BC12 (H2B clustered histone 12)
- GEM (GTP binding protein overexpressed in skeletal muscle)
- AKR7A3 (aldo-keto reductase family 7 member A3)
- DNTTIP2 (deoxynucleotidyltransferase terminal interacting protein 2)
- GRIA2 (glutamate ionotropic receptor AMPA type subunit 2)
- LAPTM4B (lysosomal protein transmembrane 4 beta)
- SLCO1B3 (solute carrier organic anion transporter family member 1B3)
- CXCL8 (C-X-C motif chemokine ligand 8)
- TFF1 (trefoil factor 1)
- PTN (pleiotrophin)
- TAPBP (TAP binding protein)
- GAD1 (glutamate decarboxylase 1)
- MT1M (metallothionein 1M)
- OLFM4 (olfactomedin 4)
- STX1A (syntaxin 1A)
- SEL1L3 (SEL1L family member 3)
- EGR2 (early growth response 2)
- NELL2 (neural EGFL like 2)
- KYNU (kynureninase)
- BIRC3 (baculoviral IAP repeat containing 3)
- PDK4 (pyruvate dehydrogenase kinase 4)
- EGR1 (early growth response 1)
- PLEKHB2 (pleckstrin homology domain containing B2)
- DCLK1 (doublecortin like kinase 1)
- ZSCAN18 (zinc finger and SCAN domain containing 18)
- SF1 (splicing factor 1)
- PNMA1 (PNMA family member 1)
- SOX9 (SRY-box transcription factor 9)
- ACTN1 (actinin alpha 1)
- HLA-DMA (major histocompatibility complex, class II, DM alpha)
- SFN (stratifin)
- LGALS2 (galectin 2)
- H2BC12L (H2B clustered histone 12 like)
- PRR7 (proline rich 7, synaptic)
- HSPA6 (heat shock protein family A (Hsp70) member 6)
- TICAM1 (TIR domain containing adaptor molecule 1)
- SLC75A1 (solute carrier family 75 member 1)
- RNASET2 (ribonuclease T2)
- ECM1 (extracellular matrix protein 1)
- STC1 (stanniocalcin 1)
- TRIO (trio Rho guanine nucleotide exchange factor)
- HLA-DQA1 (major histocompatibility complex, class II, DQ alpha 1)
- PIR (pirin)
- WFDC2 (WAP four-disulfide core domain 2)
- TSPAN3 (tetraspanin 3)
- ATP2C1 (ATPase secretory pathway Ca2+ transporting 1)
- CHRDL1 (chordin like 1)
- CTSL (cathepsin L)
- HOMER2 (homer scaffold protein 2)
- RAI2 (retinoic acid induced 2)
- IL6ST (interleukin 6 cytokine family signal transducer)
- KMT2A (lysine methyltransferase 2A)
- TIPARP (TCDD inducible poly(ADP-ribose) polymerase)
- TUSC3 (tumor suppressor candidate 3)
- P4HTM (prolyl 4-hydroxylase, transmembrane)
- NPY (neuropeptide Y)
- SRGN (serglycin)
- SPON1 (spondin 1)
- CLU (clusterin)
- SCG5 (secretogranin V)
- CHERP (calcium homeostasis endoplasmic reticulum protein)
- SOD2 (superoxide dismutase 2)
- HMOX1 (heme oxygenase 1)
- USP22 (ubiquitin specific peptidase 22)
- ZBTB18 (zinc finger and BTB domain containing 18)
- EPB41L3 (erythrocyte membrane protein band 4.1 like 3)
- TRBC1 (T cell receptor beta constant 1)
- JMJD1C (jumonji domain containing 1C)
- RTN1 (reticulon 1)
- PHLDA1 (pleckstrin homology like domain family A member 1)
- ANO3 (anoctamin 3)
- KLK11 (kallikrein related peptidase 11)
- RETREG1 (reticulophagy regulator 1)
- CD8A (CD8 subunit alpha)
- MICB (MHC class I polypeptide-related sequence B)
- CFD (complement factor D)
- TMEM158 (transmembrane protein 158)
- SERPINB3 (serpin family B member 3)
- HSPB8 (heat shock protein family B (small) member 8)
- FASTKD5 (FASTK mitochondrial RNA regulator 5)
- CCL5 (C-C motif chemokine ligand 5)
- EGR3 (early growth response 3)
- RSL1D1 (ribosomal L1 domain containing 1)
- PDZK1 (PDZ domain containing 1)
- METRN (meteorin, glial cell differentiation regulator)
- RNMT (RNA guanine-7 methyltransferase)
- SPRY2 (sprouty RTK signaling antagonist 2)
- CFB (complement factor B)
- ENO2 (enolase 2)
- FJX1 (four-jointed box kinase 1)
- DRAP1 (DR1 associated protein 1)
- CST3 (cystatin C)
- TWIST1 (twist family bHLH transcription factor 1)
- H3C10 (H3 clustered histone 10)
- FOSL1 (FOS like 1, AP-1 transcription factor subunit)
- CD86 (CD86 molecule)
- RASGRP1 (RAS guanyl releasing protein 1)
- CXCL14 (C-X-C motif chemokine ligand 14)
- KLHL24 (kelch like family member 24)
- CD81 (CD81 molecule)
- MBNL2 (muscleblind like splicing regulator 2)
- UCHL1 (ubiquitin C-terminal hydrolase L1)
- BECN1 (beclin 1)
- GNPDA1 (glucosamine-6-phosphate deaminase 1)
- FABP4 (fatty acid binding protein 4)
- SLC39A6 (solute carrier family 39 member 6)
- H4C8 (H4 clustered histone 8)
- H1-2 (H1.2 linker histone, cluster member)
- ARPP19 (cAMP regulated phosphoprotein 19)
- ZFR (zinc finger RNA binding protein)
- SST (somatostatin)
- AGT (angiotensinogen)
- CXCL13 (C-X-C motif chemokine ligand 13)
- SNAI2 (snail family transcriptional repressor 2)
- HLA-DPA1 (major histocompatibility complex, class II, DP alpha 1)
- GBP1 (guanylate binding protein 1)

Down-regulated or lower (91):
ADAM10, AMIGO2, ANXA3, ASPM, ATP1B1, BIK, BLNK, BPHL, CADM1, CCNA2, CCNB2, CD24, CENPU, CKS2, CMAHP, COL8A2, DCK, DCN, DDIT4, DEPP1, DLK1, DNAJC9, EEF1D, EFEMP1, ELF5,
FANCI, FERMT1, FRY, G3BP1, GABBR2, GDI2, GLRX, GNAQ, GTF2A2, GTPBP8, H4C3, HOXB7, HPGD, HSPA8, HSPD1, IARS1, IGSF3, IL1R2, JADE2, KIF2C, LIMCH1, MAL, MB, MELK, MET,
MKNK2, MRPL12, MTHFD2, MYO6, MZB1, NANS, NDUFA8, NEDD9, NEK7, NMI, PAPSS2, PCNA, PDS5A, PIGB, POLE2, PPP3CA, PRODH, PSMG1, RAB15, RAD23B, RPS27L, SCEL, SEMA3C, SLC2A10, SOX4,
SPARC, SPINK1, SRSF3, STAR, STOM, STX7, TBC1D4, TLE4, TNFSF10, TNNC1, TOP2A, TUBB4B, UGP2, WASHC4, ZDHHC6, ZWILCH
